BRD-U51024685_HG-6-64-01_HA1E_24_h_1.11_um
Homo sapiens, Harmonizome dataset LINCS L1000 CMAP Signatures of Differentially Expressed Genes for Small Molecules

Set type: small molecule perturbation
Association: gene-small molecule associations by differential expression of gene following small molecule perturbation
Measurement: gene expression by L1000 assay

Increased expression (84):
- 1060P11.3
- AARS1 (alanyl-tRNA synthetase 1)
- ABLIM1 (actin binding LIM protein 1)
- AHNAK2 (AHNAK nucleoprotein 2)
- AKR1C1 (aldo-keto reductase family 1 member C1)
- AKR1C2 (aldo-keto reductase family 1 member C2)
- AKR1C3 (aldo-keto reductase family 1 member C3)
- ALDH1A1 (aldehyde dehydrogenase 1 family member A1)
- ALDH3A2 (aldehyde dehydrogenase 3 family member A2)
- ALDH6A1 (aldehyde dehydrogenase 6 family member A1)
- ASNS (asparagine synthetase (glutamine-hydrolyzing))
- ASS1 (argininosuccinate synthase 1)
- ATF4 (activating transcription factor 4)
- BEX3 (brain expressed X-linked 3)
- C1S (complement C1s)
- CASP1 (caspase 1)
- CASP10 (caspase 10)
- CCPG1 (cell cycle progression 1)
- CEBPD (CCAAT enhancer binding protein delta)
- CHAC1 (ChaC glutathione specific gamma-glutamylcyclotransferase 1)
- CHEK2 (checkpoint kinase 2)
- COL3A1 (collagen type III alpha 1 chain)
- CPS1 (carbamoyl-phosphate synthase 1)
- CTDSPL (CTD small phosphatase like)
- CTSD (cathepsin D)
- CTSK (cathepsin K)
- DCN (decorin)
- DDIT4 (DNA damage inducible transcript 4)
- DEPP1 (DEPP autophagy regulator 1)
- DPYSL2 (dihydropyrimidinase like 2)
- ECH1 (enoyl-CoA hydratase 1)
- ECI1 (enoyl-CoA delta isomerase 1)
- EMX2 (empty spiracles homeobox 2)
- FBLN1 (fibulin 1)
- FBN2 (fibrillin 2)
- FGFR2 (fibroblast growth factor receptor 2)
- FHL1 (four and a half LIM domains 1)
- FRY (FRY microtubule binding protein)
- G6PD (glucose-6-phosphate dehydrogenase)
- HMGB3 (high mobility group box 3)
- IRS2 (insulin receptor substrate 2)
- KCNS3 (potassium voltage-gated channel modifier subfamily S member 3)
- KCTD12 (potassium channel tetramerization domain containing 12)
- LITAF (lipopolysaccharide induced TNF factor)
- MAN1C1 (mannosidase alpha class 1C member 1)
- N4BP2L1 (NEDD4 binding protein 2 like 1)
- NIBAN1 (niban apoptosis regulator 1)
- NOP53 (NOP53 ribosome biogenesis factor)
- NQO2 (N-ribosyldihydronicotinamide:quinone dehydrogenase 2)
- NTS (neurotensin)
- NUPR1 (nuclear protein 1, transcriptional regulator)
- PBLD (phenazine biosynthesis like protein domain containing)
- PBX1 (PBX homeobox 1)
- PCK2 (phosphoenolpyruvate carboxykinase 2, mitochondrial)
- PHGDH (phosphoglycerate dehydrogenase)
- PLAAT3 (phospholipase A and acyltransferase 3)
- PLAAT4 (phospholipase A and acyltransferase 4)
- PRELP (proline and arginine rich end leucine rich repeat protein)
- PRUNE2 (prune homolog 2 with BCH domain)
- PSAT1 (phosphoserine aminotransferase 1)
- PTGIS (prostaglandin I2 synthase)
- PTK2B (protein tyrosine kinase 2 beta)
- PXDN (peroxidasin)
- PYCARD (PYD and CARD domain containing)
- RCAN2 (regulator of calcineurin 2)
- RPL31 (ribosomal protein L31)
- RTN3 (reticulon 3)
- SCNN1A (sodium channel epithelial 1 subunit alpha)
- SEMA5A (semaphorin 5A)
- SLC1A4 (solute carrier family 1 member 4)
- SLC25A6 (solute carrier family 25 member 6)
- SLC7A11 (solute carrier family 7 member 11)
- SLC7A7 (solute carrier family 7 member 7)
- SNHG32 (small nucleolar RNA host gene 32)
- SPON2 (spondin 2)
- SSBP2 (single stranded DNA binding protein 2)
- SULF1 (sulfatase 1)
- SULT1A1 (sulfotransferase family 1A member 1)
- TCF7L2 (transcription factor 7 like 2)
- TFAP2A (transcription factor AP-2 alpha)
- TMT1A (thiol methyltransferase 1A)
- TSC22D3 (TSC22 domain family member 3)
- VAT1 (vesicle amine transport 1)
- VNN1 (vanin 1)

Decreased expression (86):
- PUS7 (pseudouridine synthase 7)
- NAA15 (N-alpha-acetyltransferase 15, NatA auxiliary subunit)
- SPHK1 (sphingosine kinase 1)
- PGK1 (phosphoglycerate kinase 1)
- TNFAIP6 (TNF alpha induced protein 6)
- MOK (MOK protein kinase)
- SLC39A14 (solute carrier family 39 member 14)
- PHLDA1 (pleckstrin homology like domain family A member 1)
- PSMD14 (proteasome 26S subunit, non-ATPase 14)
- PHLDA2 (pleckstrin homology like domain family A member 2)
- VEGFA (vascular endothelial growth factor A)
- GFPT2 (glutamine--fructose-6-phosphate transaminase 2)
- PRKCH (protein kinase C eta)
- IL6 (interleukin 6)
- CHSY1 (chondroitin sulfate synthase 1)
- PNO1 (partner of NOB1 homolog)
- GTPBP4 (GTP binding protein 4)
- CXCL8 (C-X-C motif chemokine ligand 8)
- GLIPR1 (GLI pathogenesis related 1)
- SMURF2 (SMAD specific E3 ubiquitin protein ligase 2)
- CCL2 (C-C motif chemokine ligand 2)
- P4HA2 (prolyl 4-hydroxylase subunit alpha 2)
- HBEGF (heparin binding EGF like growth factor)
- ANGPTL4 (angiopoietin like 4)
- CCND1 (cyclin D1)
- FABP5 (fatty acid binding protein 5)
- SRGN (serglycin)
- DHRS2 (dehydrogenase/reductase 2)
- STC1 (stanniocalcin 1)
- F13A1 (coagulation factor XIII A chain)
- EIF5A (eukaryotic translation initiation factor 5A)
- SDC2 (syndecan 2)
- PLOD2 (procollagen-lysine,2-oxoglutarate 5-dioxygenase 2)
- RNASE1 (ribonuclease A family member 1, pancreatic)
- LTF (lactotransferrin)
- ABCE1 (ATP binding cassette subfamily E member 1)
- PLAT (plasminogen activator, tissue type)
- CCR7 (C-C motif chemokine receptor 7)
- GGH (gamma-glutamyl hydrolase)
- INHBB (inhibin subunit beta B)
- IER3 (immediate early response 3)
- BNIP3 (BCL2 interacting protein 3)
- CD59 (CD59 molecule (CD59 blood group))
- FOSL1 (FOS like 1, AP-1 transcription factor subunit)
- CFLAR (CASP8 and FADD like apoptosis regulator)
- RRAS2 (RAS related 2)
- FAM162A (family with sequence similarity 162 member A)
- SLC16A3 (solute carrier family 16 member 3)
- PDLIM4 (PDZ and LIM domain 4)
- MCAM (melanoma cell adhesion molecule)
- UAP1 (UDP-N-acetylglucosamine pyrophosphorylase 1)
- FKBP11 (FKBP prolyl isomerase 11)
- CD58 (CD58 molecule)
- FZD7 (frizzled class receptor 7)
- TFB2M (transcription factor B2, mitochondrial)
- GALNT2 (polypeptide N-acetylgalactosaminyltransferase 2)
- SERPINE1 (serpin family E member 1)
- CCT2 (chaperonin containing TCP1 subunit 2)
- TGM2 (transglutaminase 2)
- PFKP (phosphofructokinase, platelet)
- FKBP14 (FKBP prolyl isomerase 14)
- CDK6 (cyclin dependent kinase 6)
- EREG (epiregulin)
- SNAPC1 (small nuclear RNA activating complex polypeptide 1)
- MCFD2 (multiple coagulation factor deficiency 2, ER cargo receptor complex subunit)
- SEC61G (SEC61 translocon subunit gamma)
- BAG2 (BAG cochaperone 2)
- EDN1 (endothelin 1)
- BAZ1A (bromodomain adjacent to zinc finger domain 1A)
- MIR22HG (MIR22 host gene)
- LRRC17 (leucine rich repeat containing 17)
- ITGAV (integrin subunit alpha V)
- STK17A (serine/threonine kinase 17a)
- MARCKS (myristoylated alanine rich protein kinase C substrate)
- ASPH (aspartate beta-hydroxylase)
- RALA (RAS like proto-oncogene A)
- TNFRSF12A (TNF receptor superfamily member 12A)
- TNC (tenascin C)
- SLC25A32 (solute carrier family 25 member 32)
- SACS (sacsin molecular chaperone)
- CXCL1 (C-X-C motif chemokine ligand 1)
- SERPINB2 (serpin family B member 2)
- ANPEP (alanyl aminopeptidase, membrane)
- CCL8 (C-C motif chemokine ligand 8)
- MLLT11 (MLLT11 transcription factor 7 cofactor)
- TIPARP (TCDD inducible poly(ADP-ribose) polymerase)
